# CPC020 MCF7 24H-perphenazine-10.0

Organism: Homo sapiens
Source: Enrichr library LINCS L1000 Chem Pert
Set type: genes differentially expressed after treatment with a drug or compound
Resource: https://clue.io/

Up-regulated or higher (25):
ARID4B, AASS, FERMT2, ECHDC2, TAX1BP1, ALDH3A2, ADH5, AGL, HNRNPH2, PPP2R5D, KIF1C, KRT31, HEATR1, ATF2, CLCNKB, CPNE6, AOX1, COCH, DDX31, GYS1, EPHA3, EIF1AX, ABI2, NRG1, COPS8

Down-regulated or lower (10):
DAXX ZSCAN12 ZSCAN16 WIPF2 TIPARP BCL7A CHRNA5 C6orf62 NOP14-AS1 ZYX
